# GSE53538_1_v_0_cd2bp2_mouse

Organism: Mus musculus (genes given as human orthologs)
Source: Harmonizome dataset RummaGEO Gene Perturbation Signatures
Set type: gene perturbation
Association: gene-gene perturbation associations by differential expression of genes across RNA-seq samples from NCBI GEO
Measurement: gene expression by RNA-seq

wt control genetic background c57bl/6 podocytes wildtype vs ko genetic background c57bl/6 podocytes cd2bp2 knockout (RummaGEO, )

Increased expression (77):
- RCOR2 (REST corepressor 2)
- TSPAN32 (tetraspanin 32)
- PRPF8 (pre-mRNA processing factor 8)
- FNDC5 (fibronectin type III domain containing 5)
- MYCBPAP (MYCBP associated protein)
- EPHX1 (epoxide hydrolase 1)
- AIPL1 (AIP like 1 HSP90 co-chaperone)
- RHBDF2 (rhomboid 5 homolog 2)
- FGF11 (fibroblast growth factor 11)
- TP53 (tumor protein p53)
- MARK1 (microtubule affinity regulating kinase 1)
- KIF19 (kinesin family member 19)
- ADAMTS8 (ADAM metallopeptidase with thrombospondin type 1 motif 8)
- TP63 (tumor protein p63)
- PLA2G7 (phospholipase A2 group VII)
- HID1 (HID1 domain containing)
- ANTXR2 (ANTXR cell adhesion molecule 2)
- ACOT7 (acyl-CoA thioesterase 7)
- TNIP1 (TNFAIP3 interacting protein 1)
- MMP27 (matrix metallopeptidase 27)
- STYXL2 (serine/threonine/tyrosine interacting like 2)
- PTPDC1 (protein tyrosine phosphatase domain containing 1)
- PSD (pleckstrin and Sec7 domain containing)
- R3HDML (R3H domain containing like)
- SNRNP200 (small nuclear ribonucleoprotein U5 subunit 200)
- TSHB (thyroid stimulating hormone subunit beta)
- CTSH (cathepsin H)
- ABLIM3 (actin binding LIM protein family member 3)
- PLEKHG1 (pleckstrin homology and RhoGEF domain containing G1)
- STAC2 (SH3 and cysteine rich domain 2)
- EGLN3 (egl-9 family hypoxia inducible factor 3)
- TBC1D9 (TBC1 domain family member 9)
- DELE1 (DAP3 binding cell death enhancer 1)
- NFKBIE (NFKB inhibitor epsilon)
- SH3PXD2B (SH3 and PX domains 2B)
- LST1 (leukocyte specific transcript 1)
- CCR2 (C-C motif chemokine receptor 2)
- PIK3AP1 (phosphoinositide-3-kinase adaptor protein 1)
- METTL16 (methyltransferase 16, RNA N6-adenosine)
- WNT8B (Wnt family member 8B)
- SAXO5 (stabilizer of axonemal microtubules 5)
- ICAM1 (intercellular adhesion molecule 1)
- LSR (lipolysis stimulated lipoprotein receptor)
- GPRIN2 (G protein regulated inducer of neurite outgrowth 2)
- FOXS1 (forkhead box S1)
- COL1A2 (collagen type I alpha 2 chain)
- HPSE (heparanase)
- PEX11G (peroxisomal biogenesis factor 11 gamma)
- DLX4 (distal-less homeobox 4)
- CPNE7 (copine 7)
- ABCB8 (ATP binding cassette subfamily B member 8)
- NFKBIA (NFKB inhibitor alpha)
- ALOXE3 (arachidonate epidermal lipoxygenase 3)
- CELSR2 (cadherin EGF LAG seven-pass G-type receptor 2)
- F13A1 (coagulation factor XIII A chain)
- APOBR (apolipoprotein B receptor)
- MMP11 (matrix metallopeptidase 11)
- KIAA1614 (KIAA1614)
- RGS9 (regulator of G protein signaling 9)
- INSYN1 (inhibitory synaptic factor 1)
- PAMR1 (peptidase domain containing associated with muscle regeneration 1)
- STX11 (syntaxin 11)
- SUCNR1 (succinate receptor 1)
- SMNDC1 (survival motor neuron domain containing 1)
- HPS1 (HPS1 biogenesis of lysosomal organelles complex 3 subunit 1)
- TLR2 (toll like receptor 2)
- GNPDA1 (glucosamine-6-phosphate deaminase 1)
- CRYGN (crystallin gamma N)
- TIMP1 (TIMP metallopeptidase inhibitor 1)
- HPX (hemopexin)
- TNFSF15 (TNF superfamily member 15)
- NUPR1 (nuclear protein 1, transcriptional regulator)
- PLEKHA6 (pleckstrin homology domain containing A6)
- RND1 (Rho family GTPase 1)
- FXYD6 (FXYD domain containing ion transport regulator 6)
- FGFR1 (fibroblast growth factor receptor 1)
- MVP (major vault protein)

Decreased expression (56):
PRDM2, SLCO2A1, CXCL12, TNFRSF25, SLC10A6, SOS2, CD200, CHD7, FOXC1, SLC5A3, INSR, MIS12, CDR2, SLC26A7, ADCY8, DLC1, PTPN14, WDFY3, RBM12, ARRDC3, KIAA1217, MYZAP, ARRB1, DNAJB1, DPP4,
PNMA8B, CDK5RAP2, SMCO3, TEAD4, ZDBF2, SYT4, FAM167B, P3H2, TJP1, PXDC1, DAAM2, ELMO2, HTR2B, MTCH1, NBL1, TP53BP2, KAT6A, GMNN, NAA16, ITM2B, SEPTIN11, PCF11, C1orf21, SH2D3C, NTRK3,
DNAJB4, HSPA1A, TXNIP, SCGB1A1, NSD1, CAMSAP2

Study: GSE53538
Link: https://rummageo.com/term-search?q=GSE53538
